Organism: Homo sapiens
Source: Harmonizome dataset Carcinogenome Chemical Perturbation Carcinogenicity Signatures
Set type: small molecule perturbation
Association: gene-small molecule perturbation associations by differential expression of gene following small molecule perturbation
Measurement: gene expression by L1000 assay

Increased expression (72):
- NUDT9 (nudix hydrolase 9)
- E2F2 (E2F transcription factor 2)
- NFATC4 (nuclear factor of activated T cells 4)
- CHN1 (chimerin 1)
- STIMATE (STIM activating enhancer)
- RPP38 (ribonuclease P/MRP subunit p38)
- TIAM1 (TIAM Rac1 associated GEF 1)
- HOXA10 (homeobox A10)
- MYLK (myosin light chain kinase)
- PNKP (polynucleotide kinase 3'-phosphatase)
- CSK (C-terminal Src kinase)
- PPP1R13B (protein phosphatase 1 regulatory subunit 13B)
- UBQLN2 (ubiquilin 2)
- JADE2 (jade family PHD finger 2)
- P4HTM (prolyl 4-hydroxylase, transmembrane)
- RXYLT1 (ribitol xylosyltransferase 1)
- GPER1 (G protein-coupled estrogen receptor 1)
- STK10 (serine/threonine kinase 10)
- ABCC5 (ATP binding cassette subfamily C member 5)
- POLE2 (DNA polymerase epsilon 2, accessory subunit)
- CGRRF1 (cell growth regulator with ring finger domain 1)
- MYL2 (myosin light chain 2)
- GSTZ1 (glutathione S-transferase zeta 1)
- PFKL (phosphofructokinase, liver type)
- MYBPC1 (myosin binding protein C1)
- LRRTM2 (leucine rich repeat transmembrane neuronal 2)
- ASIC2 (acid sensing ion channel subunit 2)
- DHX29 (DExH-box helicase 29)
- MYOT (myotilin)
- RPL39L (ribosomal protein L39 like)
- GFOD1 (Gfo/Idh/MocA-like oxidoreductase domain containing 1)
- INPP4B (inositol polyphosphate-4-phosphatase type II B)
- CYP46A1 (cytochrome P450 family 46 subfamily A member 1)
- EVL (Enah/Vasp-like)
- MAST2 (microtubule associated serine/threonine kinase 2)
- SNAP25 (synaptosome associated protein 25)
- CCNF (cyclin F)
- OPCML (opioid binding protein/cell adhesion molecule like)
- PLCB3 (phospholipase C beta 3)
- SORBS3 (sorbin and SH3 domain containing 3)
- CA10 (carbonic anhydrase 10 (inactive))
- FAIM2 (Fas apoptotic inhibitory molecule 2)
- EPN2 (epsin 2)
- COX6A2 (cytochrome c oxidase subunit 6A2)
- DNAL4 (dynein axonemal light chain 4)
- MEF2C (myocyte enhancer factor 2C)
- SYNM (synemin)
- NR1D2 (nuclear receptor subfamily 1 group D member 2)
- PRRX2 (paired related homeobox 2)
- SLC25A14 (solute carrier family 25 member 14)
- ANKRD17 (ankyrin repeat domain 17)
- TRPM4 (transient receptor potential cation channel subfamily M member 4)
- KIAA0586 (KIAA0586)
- CKM (creatine kinase, M-type)
- IKBKE (inhibitor of nuclear factor kappa B kinase subunit epsilon)
- ANO10 (anoctamin 10)
- KCNIP1 (potassium voltage-gated channel interacting protein 1)
- MYL1 (myosin light chain 1)
- CNNM1 (cyclin and CBS domain divalent metal cation transport mediator 1)
- DNAJB2 (DnaJ heat shock protein family (Hsp40) member B2)
- DRAP1 (DR1 associated protein 1)
- GABRB1 (gamma-aminobutyric acid type A receptor subunit beta1)
- LRRC20 (leucine rich repeat containing 20)
- MCAT (malonyl-CoA-acyl carrier protein transacylase)
- CDH10 (cadherin 10)
- MCM3 (minichromosome maintenance complex component 3)
- TRAK2 (trafficking kinesin protein 2)
- TGFBR2 (transforming growth factor beta receptor 2)
- DENND2D (DENN domain containing 2D)
- CERS4 (ceramide synthase 4)
- SHBG (sex hormone binding globulin)
- NRSN2 (neurensin 2)

Decreased expression (49):
IARS2, CDC20, ZNF586, PUF60, ADI1, RHEB, DNAJA3, THAP11, GDF15, KDM3A, LOC124907782, VAT1, COG2, RFC2, LDHD, CASP7, CCNB2, CNDP2, MEST, GOLT1B, OXA1L, MRPL15, REEP5, TRAP1, MTFR1,
DNM1L, ZNF551, TARBP1, ZNF93, ST6GALNAC2, ZNF761, FGFR4, SLC52A2, ANKRD11, SCGB2A1, MAP7, BUB1B, IST1, SCRIB, PLEKHJ1, ZNF253, ROBO3, HLA-DMA, GPAA1, PRCP, FASTKD5, DEPTOR, ZNF212, VDAC1

Gene list: CRCGN012_HEPG2_24H:I08
(3s,16r,17s)-17-acetyl-3-hydroxy-10,13-dimethyl-2,3,4,7,8,9,10,11,12,13,14,15,16,17-tetradecahydro-1h-cyclopenta[a]phenanthrene-16-carbonitrile 10.54 um perturbation at 24 h in HEPG2 (Carcinogenome)
